Set: Suppressive Afdn-Dt Gastric Invasion GSE139326 1
Species: Homo sapiens
Database: Enrichr library RNAseq Automatic GEO Signatures Human
Study: GSE139326
Set type: genes differentially expressed between conditions of a GEO RNA-seq study

Up-regulated or higher (250):
MTHFD1, EIF4A1, MT-ATP6, CRABP2, EPHB2, TMEM119, ARHGDIA, RPL41, CRLF1, NES, EEF1B2, RPS3, EGR1, ID1, RPL29, SRSF2, IGFBP4, UBAP2L, DGAT2, PPIA, SETD1A, RALGDS, IGFBP3, SLC6A8, IGSF9,
MARCKSL1, ETS2, TOE1, DHX9, PRPF19, HMGA1, ANGPTL2, IER2, NXF1, RPS3A, NOP16, SMN1, RACK1, NONO, ILF3, TLE1, RPS23, ABCF1, NUDC, EMILIN1, TUBA1A, SDC1, DUSP1, GAPDH, FSTL4,
RAVER1, EPHB3, TUBB2B, FUS, TCF7, AL161905.1, COL7A1, SERPINF1, CLUH, GADD45GIP1, RPL6, RPL13A, DUSP7, EEF1G, DNAJA1, PPM1G, TUBB, CCT3, CARS2, ASF1B, KHSRP, DCTPP1, SLC4A2, RPS7, CLCN7,
FSCN1, PRR22, VIM, H3P6, LRRC3B, PLP2, TUBB4B, FOS, HSPA1B, LDHB, LMNB2, JUN, TFAP4, ACTB, COL16A1, RHOB, CAPN15, WDR6, MT-CO3, CST3, PIK3R2, SNRPB, ID3, QTRT1, ARMC6,
POLR3H, KRI1, CDC37, NUCLEOLIN, PPIF, JUND, APEX1, STRA6, APOE, AL589743.1, IFI30, CFAP410, PLEKHO1, SNRNP70, RPS14, RPS2, MMP14, NOP56, PTMA, RPL10A, MT-CYB, NME1, RPL26, PRKAR1B, MTA1,
PSMC3, CRTC1, SLC6A10P, RPL19, ZNF503, DBN1, UBTF, MT-CO1, IGFBP5, JUNB, DAXX, ABHD17A, R3HCC1, ADAT3, MT-ND1, CDH24, PGAM1, COL14A1, RPL10, IPO4, TUBA1B, CLN6, MT-ND3, CALR, DDX39A,
TNPO2, DOK3, PKM, RPL13, SOX12, RP11-231C14.4, RPS8, SF3B4, RPUSD1, RPS4X, EFNA3, HNRNPAB, MTATP6P1, UAP1L1, TUBA1C, EEF1A1, PLCB3, RPL37A, H2AX, LGALS1, MYBBP1A, NEDD8, PABPN1, ENO1, RPS17,
JPT1, ODC1, AHRR, RPL23, NDUFC2-KCTD14, P2RY11, STC1, RPL15, RPS6, PA2G4, DDN, MCM2, ZNF276, MCM3, RPLP0, TMSB10, CD63, FOSB, PCOLCE, SF3B3, THOP1, HNRNPA1, ATP6V0B, EEF2, ADSS1,
SRRT, RPL3, RP11-2C24.9, ACTG1, EIF3B, CKB, SLC5A6, RPS26, PHLDB2, LOXL1, CLTA, ACAP3, TEX261, RPL7A, B4GALNT4, PNP, RPS10, PARM1, DDX23, MT-ATP8, SAFB, EIF3L, ATP2B3, CDK4, RPL18A,
MROH6, RANBP1, DDX56, HSPA8, NCOA5, CCND1, SEPTIN9, MCM5, CABLES1, DUS3L, IMP3, HNRNPM, TRIM28, RPL11, UHRF1, DDX49, GPNMB, RPS18, NOP14, MCM7, FEN1, NPC2, DNMT1, NCLN, RPP25

Down-regulated or lower (250):
MAN1A1, CPD, FSD1L, NUCB2, DGKH, CAV2, ALG10B, DGKE, ZBTB37, ZNF558, REL, GCLM, AKNA, POSTN, INTU, ECT2, TRAM1, LYPLA1, SNTB2, DEPDC1, KLHL28, TRPS1, PUS7L, PLOD2, TBC1D8B,
ARL5B, COL12A1, RALGPS2, PIP5KL1, RUMY1, ACSS2, GFPT1, CHAC1, TRIQK, UHMK1, SLC16A7, TXNIP, TLCD4, DNAJB4, XPOT, NBEAL1, GOLT1B, XIAP, SLC4A7, HSPA13, FBN2, COL5A2, KIF5B, KLHL5, ABCA5,
DCAF17, DDHD1, PTAR1, SEMA3C, CACNA2D1, G2E3, ELK4, KIF14, BDP1, SLC2A13, SC5D, CCDC186, ETNK1, TUBE1, OSBPL8, CCDC14, DDR2, MAN2A1, ANKRD36C, WDFY1, FRAS1, ITGA1, SOS1, LMBRD2, PIGK,
UBN2, SLC7A11, CCSER2, HMGCS1, HMGCR, RBM12B, CD46, TMEM245, HECTD2, CCDC88A, BMS1P1, EEA1, PHIP, FGF21, RNF217, CADM2, BRWD1, ZDHHC21, ONECUT2, AKAP11, ADGRV1, TMEM65, VPS13A, RLIM, EDEM3,
NUDT12, MTRNR2L1, PREPL, PLCE1, POLK, N4BP2L2, GABRA2, FASN, ERO1B, MYSM1, MOB1B, ZFR, P2RY1, FBXO15, MAN1A2, OGFRL1, ASNS, SLC38A2, ZNF621, C1GALT1, GCC2, MAP9, ZNF678, DST, PJA2,
AKAP9, SMG1P3, RYR2, DMXL2, GAB2, SPEF2, ZNF451, ALDH1L2, DMXL1, GXYLT1, GLIS3, CSRNP3, ALCAM, PSAT1, MZT1, ZC3H6, TAOK1, DDIT4, UNC5D, TMEM106B, PHTF2, RHOBTB3, FREM2, EML5, LMAN1,
SLC25A36, PANK3, NR1D2, WDR17, PIK3C2A, POTEE, RAPGEF3, PPM1K, SLITRK5, SNX14, PCDH9, GAN, CEP44, ZNF714, ZBED6, FSIP2, PLEKHH2, MME, KIAA1958, COG6, ARHGAP5, SQLE, FIGN, RNF169, PHC3,
NRP2, OGT, MSMO1, MKLN1, DSC1, PGAP1, PTBP3, TRIB3, NPHP3, USO1, ITGAV, ROCK2, CCPG1, SOCS4, NUFIP2, RAB11FIP2, PCMTD1, CALU, CTH, ASPH, CD2AP, MIB1, VPS13C, LYSMD3, SEL1L,
COBLL1, SLC5A3, SLITRK6, ZBTB41, TCEA1, SESN3, MTRNR2L6, PCGF5, SECISBP2L, CDK6, PMAIP1, CDKN2B, RB1CC1, NABP1, TMEM263, CEBPG, STARD4, GLS, HMCN1, AGTPBP1, QKI, SLC30A1, LINC03040, MTHFD2, FAR1,
GTF2A1, CNTNAP3, ROCK1, MTRNR2L8, WSB1, CTBS, KATNBL1, MTRNR2L12, BLTP3A, ATM, BTAF1, SYDE2, TTBK2, UBA6, BMP5, LOX, DNAH10, ANKRD12, RP11-548K23.11, SNX13, BRCA2, TMX3, BLTP1, LGR4, BMP2K
